Organism: Homo sapiens
Source: Harmonizome dataset Tahoe Therapeutics Tahoe 100M Perturbation Atlas
Set type: drug perturbation
Association: gene-drug perturbation associations by differential expression of gene following drug perturbation
Measurement: gene expression by RNA-seq

Increased expression (100):
- FTH1 (ferritin heavy chain 1)
- MT2A (metallothionein 2A)
- VIM (vimentin)
- ERO1A (endoplasmic reticulum oxidoreductase 1 alpha)
- LDHA (lactate dehydrogenase A)
- HSP90AA1 (heat shock protein 90 alpha family class A member 1)
- S100A6 (S100 calcium binding protein A6)
- PDE4D (phosphodiesterase 4D)
- PYGL (glycogen phosphorylase L)
- CALM1 (calmodulin 1)
- MCL1 (MCL1 apoptosis regulator, BCL2 family member)
- HSP90AB1 (heat shock protein 90 alpha family class B member 1)
- ARIH1 (ariadne RBR E3 ubiquitin protein ligase 1)
- ANGPTL4 (angiopoietin like 4)
- RPS8 (ribosomal protein S8)
- STC1 (stanniocalcin 1)
- FMNL2 (formin like 2)
- FAM107B (family with sequence similarity 107 member B)
- SERPINE2 (serpin family E member 2)
- PLOD2 (procollagen-lysine,2-oxoglutarate 5-dioxygenase 2)
- DHRS7 (dehydrogenase/reductase 7)
- BNIP3L (BCL2 interacting protein 3 like)
- ARHGAP26 (Rho GTPase activating protein 26)
- TPI1 (triosephosphate isomerase 1)
- FOSB (FosB proto-oncogene, AP-1 transcription factor subunit)
- BASP1 (brain abundant membrane attached signal protein 1)
- IGFBP3 (insulin like growth factor binding protein 3)
- RPS3 (ribosomal protein S3)
- TPT1 (tumor protein, translationally-controlled 1)
- FLNB (filamin B)
- FOS (Fos proto-oncogene, AP-1 transcription factor subunit)
- FNDC3B (fibronectin type III domain containing 3B)
- HSP90B1 (heat shock protein 90 beta family member 1)
- LOC102724023 (glutamine amidotransferase class 1 domain containing 3B)
- HLA-A (major histocompatibility complex, class I, A)
- WAC (WW domain containing adaptor with coiled-coil)
- ABL2 (ABL proto-oncogene 2, non-receptor tyrosine kinase)
- SVIL (supervillin)
- RPS2 (ribosomal protein S2)
- THSD4 (thrombospondin type 1 domain containing 4)
- PDIA3 (protein disulfide isomerase family A member 3)
- CSNK1A1 (casein kinase 1 alpha 1)
- ITGA2 (integrin subunit alpha 2)
- SLC2A3 (solute carrier family 2 member 3)
- PITPNC1 (phosphatidylinositol transfer protein cytoplasmic 1)
- MAML3 (mastermind like transcriptional coactivator 3)
- TPM3 (tropomyosin 3)
- CALR (calreticulin)
- SQSTM1 (sequestosome 1)
- PHLDB2 (pleckstrin homology like domain family B member 2)
- MYOF (myoferlin)
- SFTPA2 (surfactant protein A2)
- HNRNPC (heterogeneous nuclear ribonucleoprotein C)
- ZBTB20 (zinc finger and BTB domain containing 20)
- NDRG1 (N-myc downstream regulated 1)
- PPFIBP1 (PPFIB scaffold protein 1)
- PKM (pyruvate kinase M1/2)
- PSMA7 (proteasome 20S subunit alpha 7)
- RAB7A (RAB7A, member RAS oncogene family)
- MYADM (myeloid associated differentiation marker)
- ANXA1 (annexin A1)
- CHD1L (chromodomain helicase DNA binding protein 1 like)
- FNBP1L (formin binding protein 1 like)
- MYO1E (myosin IE)
- DDIT4 (DNA damage inducible transcript 4)
- B2M (beta-2-microglobulin)
- JMJD1C (jumonji domain containing 1C)
- ALCAM (activated leukocyte cell adhesion molecule)
- PDE10A (phosphodiesterase 10A)
- SH3KBP1 (SH3 domain containing kinase binding protein 1)
- TIMP1 (TIMP metallopeptidase inhibitor 1)
- SAMD4A (sterile alpha motif domain containing 4A)
- CDCP1 (CUB domain containing protein 1)
- NAP1L1 (nucleosome assembly protein 1 like 1)
- HYOU1 (hypoxia up-regulated 1)
- P4HA1 (prolyl 4-hydroxylase subunit alpha 1)
- ENO1 (enolase 1)
- MACF1 (microtubule actin crosslinking factor 1)
- NEBL (nebulette)
- HERPUD1 (homocysteine inducible ER protein with ubiquitin like domain 1)
- KIAA0319 (KIAA0319)
- ZSWIM6 (zinc finger SWIM-type containing 6)
- IGF2 (insulin like growth factor 2)
- PPP1R12A (protein phosphatase 1 regulatory subunit 12A)
- SLMAP (sarcolemma associated protein)
- BAIAP2L1 (BAR/IMD domain containing adaptor protein 2 like 1)
- RPS12 (ribosomal protein S12)
- JUN (Jun proto-oncogene, AP-1 transcription factor subunit)
- RPS7 (ribosomal protein S7)
- TRIO (trio Rho guanine nucleotide exchange factor)
- BZW1 (basic leucine zipper and W2 domains 1)
- CAVIN1 (caveolae associated protein 1)
- CCNY (cyclin Y)
- ARPC1B (actin related protein 2/3 complex subunit 1B)
- FLNA (filamin A)
- EGR1 (early growth response 1)
- SBF2 (SET binding factor 2)
- KIF13A (kinesin family member 13A)
- HLA-B (major histocompatibility complex, class I, B)
- AGAP1 (ArfGAP with GTPase domain, ankyrin repeat and PH domain 1)

Decreased expression (100):
TXNRD1, TMSB10, PM20D1, TOP2A, TM4SF1, FGB, CENPF, HNRNPA2B1, GRAMD1B, RPS19, WDR43, AP2B1, LANCL1, PABPC1, BIRC3, MKI67, RPS21, RPS29, RAD21, EIF1, RPL35A, MIS18BP1, NRG1, SEMA3C, RPL36,
SLC38A2, ERRFI1, NFE2L2, KLF6, RPL32, ATP5F1B, RAB10, ANLN, DEK, RPLP1, RPL23, TPX2, KHDC4, WTAP, DLGAP5, RTN4, RHEB, AHNAK, CENPE, ACTG1, KCNQ5, G2E3, SP3, PSMD14, RPS15,
DYNC1H1, RPS5, GAPDH, FGG, TRMT112, EIF3H, BIRC2, MARCHF7, MAP3K20, RPS16, HMGB1, NUSAP1, RPL34, YBX1, DDX5, FGD6, COG5, RPS20, NAMPT, RRM2, ECT2, MATR3, RSL1D1, NCEH1, HIF1A,
BICC1, FAM168A, ATP5F1E, AGO2, TRIP12, ETS1, STAT3, RASAL2, CYRIB, MARCHF6, GLG1, FGA, DIAPH3, HBS1L, ASH1L, OLA1, CYP1B1, TFG, SF3B2, SGO2, ACIN1, PRKDC, TMPO, ACTR3, BHLHE40

Gene list: Trifluridine_NCI-H2030
Trifluridine perturbation in NCI-H2030 cell line (Tahoe Therapeutics)
